Organism: Homo sapiens
Source: CM4AI KOLF21J CRISPRi Gene Perturbation Atlas, Harmonizome

Up-regulated genes (226):
ABCA4, ABCC11, ACOT12, ADA2, ADAM29, ADH1B, AGPAT3, AKAP12, ALG5, AMH, ARHGEF38, ARL13A, ARL5C, ASB11, ATPAF2, B3GAT1, B3GNT8, BBC3, BPIFC, BTN1A1, C1QL2, C2CD4B, C7, C9orf43, CABP5,
CACNA1I, CAPZB, CARD16, CARNS1, CCDC57, CCDC70, CCR3, CCR7, CDHR4, CDK2AP1, CEACAM5, CEBPA, CELA2A, CELA3B, CFAP107, CGB2, CHCT1, CLEC4D, CNNM4, COX8C, CPA2, CRB1, CST11, CSTL1, CXCL14,
CYP1A1, DCDC2B, DGAT2L6, DLK2, DNAJB7, DNAJC19, DNASE2B, DPEP3, DPRX, DRC1, DRICH1, DSG3, ECH1, EMC4, EPX, ERF, EVPL, EXOC3L1, EXOC3L4, EYA4, FABP1, FAIM2, FAM9B, FCAR, FDPS,
FFAR4, FGF4, FGR, FIMP1, FLRT3, FNDC8, FOXD1, FPR2, GAL3ST1, GALNT10, GATD1, GDNF, GJB5, GLRB, GNG5B, GNGT2, GOLGA6L4, GOLGA8K, GPAT2, GPR39, GPT, GSTA4, H2BC3, HABP2, HDC,
HELT, HIGD1A, HSD17B1, IDI2, IFI44L, INTS6L, IQCN, IRF5, ISLR, ITGAE, ITGB7, KCNA6, KCNK4, KIAA1614, KLC2, KLF1, KLHL33, LAMP3, LCN10, LORICRIN, LRRC46, LYVE1, MARCO, MFAP1, MFSD11,
MID2, MOS, MRPL53, MS4A4E, MYEOV, MYLIP, NELL1, NEU3, NMBR, NOX1, NPFF, NPM1, NYX, OCIAD2, ODF1, OR1R1, OR2B6, OR2T8, OR51I2, OR6J1, OTOA, OXER1, PADI4, PARP3, PATE4,
PGA5, POF1B, POLR1D, POR, POTEJ, PPEF2, PPP1R14A, PRB4, PSMG1, PTGER4, PTPRC, PTRH2, RBM46, RDM1, REXO4, RFC5, RGPD4, RHOU, RIMBP3C, RNF183, RPS7, RSPH4A, S100G, SBSN, SCIMP,
SCIN, SCNN1D, SERF2, SERPINA10, SERTM1, SIGLEC16, SLA2, SLC13A1, SLC25A37, SLC2A2, SLC39A5, SLC5A8, SLC6A4, SLC7A4, SPIC, SPMIP10, ST6GALNAC2, STKLD1, STRIP2, STS, TACSTD2, TAS2R13, TAS2R5, TBCA, TEX48,
THEM6, THEMIS, TIMD4, TMEM215, TMEM69, TMIGD3, TMPRSS15, TPT1, TRIM50, TRIR, TSPAN1, TUBA3E, UBXN8, UNC13C, UNC5CL, UQCRB, USP50, VDAC1, VSX2, VTN, WDR75, WNT16, YBX3, ZNF506, ZNF608,
ZXDB

Silenced gene: SEPTIN10
